Gene list: Lumiracoxib
Species: Homo sapiens
Database: Enrichr library LINCS L1000 Chem Pert Consensus Sigs
Set type: genes differentially expressed after treatment with a drug or compound
Resource: https://maayanlab.cloud/sigcom-lincs/#/Download

Up-regulated or higher (246):
ACKR3, ACSL5, ACTA2, ADGRF5, ADGRG2, ADM, AEBP1, AKAP8, AKR1B10, ALB, APOB, ARG1, ARHGAP29, ASL, ATF3, ATP6V0D1, AZGP1, BARD1, BEX1, BGN, BTG3, C1R, C1S, C4BPA, C7,
CASP4, CBFB, CCL19, CCL21, CCN1, CCND2, CCNF, CD200, CD59, CD72, CDC42EP3, CEACAM1, CEACAM5, CEACAM6, CFH, CFI, CHI3L1, CITED2, CLC, CLCA1, CLDN1, CLINT1, CNPY3, COL14A1, COL2A1,
COLEC11, COMMD8, CRABP1, CRISP3, CTSC, CXCL1, CXCL10, CXCL12, CXCL14, CXCL6, CYB5R2, CYP4F3, CYTL1, DCN, DEFA4, DKK3, DLC1, DMAC2L, DNAJA3, DNASE1L3, DPYSL3, ECM1, EIF5A, ENPP1, ERLIN1,
ESR1, ESRP2, EXPH5, F2RL1, FABP1, FBLN2, FBLN5, FGB, FGF13, FGG, FHOD1, FNDC3A, FRZB, FSTL1, G0S2, GABRP, GCH1, GGH, GNG11, GPNMB, GPX3, GREM1, GSTM3, GSTO1, GSTT1,
GSTZ1, GUCY1A1, HBB, HLF, HMGA1, HOMER3, HOPX, HPGD, HS2ST1, HSD17B2, HSD17B6, HSPB8, HYAL2, IFI16, IGF1, IGFBP5, IKBKE, IL13RA2, IL33R, IRS1, ISG20, ISLR, ITGA4, ITGAE, ITM2A,
ITPR3, JCHAIN, KCNE4, KLHL21, KRT19, KRT7, KRT8, KYAT3, LCN2, LGALS3BP, LHFPL6, LMO3, LY6E, LY75, MAP7, MAPK13, MARCKSL1, MEOX1, MFAP4, MMP1, MMP10, MMP2, MMP9, MOXD1, MPO,
MREG, MX1, MYH11, NAT2, NEBL, NFATC3, NHERF1, NNMT, NPEPL1, NPY1R, OLFM4, P2RX5, PCLO, PCOLCE, PDGFRA, PDLIM2, PGAM1, PLAC8, PLCXD1, PLEKHM1, PLS3, PRKCB, PROM1, PRR15L, PSMF1,
PTPN13, PTPRC, PTS, RAB25, RAB5IF, RAPGEF2, RAPGEF5, RARRES2, RASGRP1, RASL11B, RELN, RND3, RPA3, RPS4Y1, S100A12, S100A14, S100A8, S100A9, SCGB1D2, SCUBE2, SDC2, SDF4, SELENOP, SERPINA1, SERPINB2,
SH3BGRL3, SKAP2, SLC35A3, SLC38A2, SMAD3, SMPDL3A, SNRPB, SORL1, SPARC, SPARCL1, SPART, SPTSSA, ST6GALNAC5, STAP2, SUB1, TAC1, TAGLN, TCIM, TFAP2C, TFF3, TFPI, TFPI2, TGFB3, THBS2, TIMM17B,
TM4SF1, TMEM176B, TMPO, TNIP1, TPSAB1, TPSB2, TSPAN13, TSPAN4, TSPAN7, TXNDC9, UBE2D3, UGP2, UGT2B15, UGT2B28, VNN1, VPS28, WIF1, WNT5A, WT1, WTAP, ZNF706

Down-regulated or lower (245):
PUM3, USP47, PNMA2, SCD, CLIP2, FAF1, TBC1D4, NDRG1, CTSZ, UNC13B, FGL2, RRAGA, SLC7A11, RGS10, FGF9, SNCA, ADCY7, TNNC1, CX3CR1, NUPR1, CAMK1, CA12, IGF2R, ZFHX4, BMP4,
MSX1, TIMP4, AMDHD2, C2CD5, AKAP9, LTF, NACC2, KCTD13, GPRC5B, TBL1X, PPFIA1, ECI2, TREM2, ITGB3, PHLPP1, CREB3L1, IDH1, HMGCS1, PLOD2, WIPF2, REEP1, PAK1, ARHGEF3, NRP1, DIRAS3,
ARHGEF6, TAOK3, SRC, ENAH, TCTA, ECHDC2, SPTBN1, PPP1R16B, CAPG, TGFBR3, EDNRB, CTSH, BATF3, CD9, CCN3, COG7, TKTL1, NISCH, MED24, RALGDS, CSF2RA, LIPF, DLD, MECOM, ATP6V0E2,
TNFSF10, MELK, EIF4G3, CD81, PAQR6, CREG1, RASSF2, TIMM22, GSN, CDK19, ASAP2, ARHGAP22, NME3, RAB6B, NDRG4, CHST11, MYBPC1, EPAS1, AK1, GSTT2, ID2, CYB561, PNISR, NPIPA1, ALDH9A1,
MEF2C, HSPA2, SOCS2, FSCN1, DEGS1, DNAJA1, CTBP2, COPS7A, KLF6, DEPP1, SGPL1, LOX, CCDC92, TMC5, SH3GL3, TAL1, SERPINB9, TGFBR2, QKI, SIGMAR1, PYCARD, ITGAM, PMP22, BHLHE41, CDK14,
LMO4, RTN2, RELB, RAB31, ADGRE5, NEFM, KDELR3, FADS1, WDR7, TRIB2, HNMT, TARBP1, SYT17, CBX6, SQLE, ROGDI, TESMIN, CAVIN2, TXNIP, CYP1B1, CITED1, UQCRH, PSAP, AKAP12, IGHMBP2,
TLK2, CLNS1A, FIS1, RALBP1, ELP1, EHD3, PLEKHJ1, ZNF395, GPD1L, ADORA2B, MYRF, LAT2, KCNN4, CSF1R, EXOSC4, STK38L, BASP1, DNAJB6, NVL, SLC6A8, P4HTM, PFKM, FBP1, PDXK, MID1IP1,
TACC1, GPER1, IGFBP6, SMARCA2, BTG2, METRN, SIRT3, GNAQ, CPM, VCL, PPP1R26, PITX1, HAS2, AHNAK, PRKCA, EMX2, ARL6IP5, VASH1, NXF3, AFG3L2, SMCO4, TNIK, ENO2, BPHL, CARMIL1,
GOLGA8A, TTF1, FEN1, SIX2, PNMA1, DST, SLC1A3, SATB2, CDK2AP2, SERPINF1, RABAC1, EML2, PLEKHA5, COLEC12, HERPUD1, RXRA, RFC2, PRKAR2B, CSTB, RBM34, SERPINH1, FADD, PPARG, PRUNE2, SRGN,
S100A7, CTDSPL, SIGLEC15, CALB1, JPT2, PSMD3, AP1S2, TNNT1, TFCP2, VAMP1, NPDC1, RAD23B, SPON1, PF4, CLGN, MAP4K4, CTTN, TCAF1, KCTD12, TNFAIP3
